Set: GSE77108 0 V 2 SAHA HUMAN
Species: Homo sapiens
Database: Enrichr library RummaGEO DrugPerturbations 2025
Study: GSE77108
Set type: genes differentially expressed after treatment with a drug or compound
Resource: https://rummageo.com/

Up-regulated or higher (347):
DYNLL1, GMNN, ABCC3, PLA2R1, CPNE7, TXLNG, PXDN, SEMA3D, HEBP1, DOCK9, FKBP5, AK5, NR2F1, OMD, ANKRD33B, UNC13B, SRSF7, PRG2, NPC2, SALL3, EHD4, LAMB3, CPQ, ARC, VCAN,
DISC1, FKBP1A, ANKRD1, TNFAIP3, ADAMTS1, GNAL, SLC44A1, LAMC1, TPSAB1, ATF7IP2, CYFIP1, TNS2, NSG1, SH3KBP1, ARHGAP22, NID1, CNTN3, SRGN, EGR1, TMT1A, SUMF2, ALDH1A3, EPAS1, RNMT, FGD6,
LOC102724428, CLMP, MUC5AC, RGS2, TCTN2, EXT2, IL33R, ABLIM3, PON2, ANO1, B4GALNT4, HPCAL1, DMD, MARCHF2, NBPF14, APP, CLDN1, MAFB, TTLL12, CD9, MKNK2, C10orf105, MYLIP, TNFSF14, ABI3BP,
MPZL1, PAPSS2, RBM24, ACVRL1, INSR, LRP3, EHD1, ARRDC4, TGM2, ID2, SLC9D1, ERAP2, ERGIC1, PARD3, MGLL, TENT5A, ERLN, USP40, AQP7B, NANOS2, SPOCK1, KLF10, LAMA5, PROM2, SLBP,
ITM2A, PDE2A, LTBP1, ABCC1, RRAS, CCBE1, NDN, CDK14, GLIPR2, FBN2, RHOU, SRPX2, F11R, LAMA2, MAOA, ULBP2, AGFG2, CPA4, PRELP, CAV1, COL6A1, RHPN2, SUMF1, ARHGAP26, COL4A6,
BMP7, NALCN, RPS14, ZNF185, PLEKHG4, COPZ2, CCT8, CD59, FOSB, ACTN1, IL1R1, FBLN2, REXO2, SMIM29, SGK1, NDRG4, TCP1, CAPN2, TIMP2, FN1, AQP7, PLXND1, RNF130, ZFX, CAMK2N1,
GSN, LIMA1, PIEZO2, IPO5, NCKAP1L, PTPN3, KANK2, MGARP, C1orf21, MORF4L2, TXNIP, CCDC127, NBPF26, DOC2B, TGFBI, PATJ, ITGA3, SULF1, ABCA2, DCBLD2, AOX1, OLFM1, CYP4F11, LAPTM4A, LIPG,
LOXL2, PDLIM1, STS, ADIRF, NRG1, SEMA3C, HSD17B4, RAD54L2, TMEM35A, TLX1, STAB1, CMIP, CALCOCO1, EVA1A, HSPG2, GALNT15, THBS2, CLIC3, NAV1, COL8A1, TMEM156, SIPA1L1, ADGRG6, NR1D1, SUSD2,
PURA, AKR1B1, EXOC4, SLC16A2, BEX2, NAAA, ENDOD1, TBX3, PM20D1, EVL, IGFBP6, TCN2, MEST, PIR, PITPNM3, MSRB3, CDH2, RNF103-CHMP3, HSPA4, MYCBP2, CDKN2A, EGFR, UBL4A, FCGR2A, VASN,
COL4A5, DDX3X, TMBIM6, ERLIN2, PTX3, SLC16A12, CD200, AMOTL1, SSH1, PKP2, CLDN14, CADM3, CDH11, ITSN1, RPS4X, RECK, ANXA3, RPS6KA2, TMEM50A, TRIOBP, RFLNA, FSTL1, PABPC4, MELTF, KDM5C,
CFH, MYRIP, ANK3, PABPC1, CCT4, PGBD5, IGFBP1, DCAF6, FOS, DNASE1L1, LGALS3BP, MFAP2, PTGFR, NDUFC1, GFPT2, TOM1L1, PPP3CA, NEDD4L, LAPTM5, TRNP1, APOBEC3C, PRSS23, CELF2, MYCL, TPPP,
ITGB4, TBC1D3I, FBXL7, MXRA7, AXL, CES4A, GPRC5B, GADD45B, ZBTB16, RPL23, TBC1D3D, ITGA4, SPARC, C1D, RRAD, SLIT3, FGFRL1, LGALS3, GALNT2, LTBP3, BABAM2, KDM6B, DAG1, FTO, GNPDA1,
FBN1, NFE2L3, FUCA1, RPL5, CORO1C, SBF2, ANTXR1, MFSD1, MEGF6, GPRC5A, TMTC1, FUT8, LMO7, PCDH7, NAV2, FKBP9, MYOF, HEG1, HSPA6, PLSCR4, TMEM14C, PCDH10, GALNT10, SMC1A, NOMO1,
TEAD1, DOCK5, CADPS2, RGS4, TFAP2A, IGFBP3, GNAI1, UBASH3B, SNED1, HSPB8, MSI2, QDPR, DLG1, PPP1R3C, DNAJC15, PDE10A, DUSP5, EXOC6B, TNIK, POC1B, ADAM9, DNAJB1

Down-regulated or lower (1686):
A2M, A4GALT, AARS1, ABCB6, ABCD1, ABCF3, ABCG1, ABHD15, ABHD4, ABHD8, ACE, ACKR4, ACOT1, ACOT2, ACOX1, ACSS1, ACTR8, ACVR1, ADA2, ADAM17, ADAM19, ADAMTS18, ADAMTS4, ADAR, ADCY4,
ADGRF5, ADM2, ADNP, ADNP2, ADO, ADORA2A, ADPRH, ADPRM, AEN, AFDN, AGAP9, AJUBA, AKAP5, AKIRIN1, AKR1C1, AKR1C2, AKR1C3, ALDH1L2, ALDH2, ALG2, ALOX12, ALPK3, AMACR, ANGPT2, ANGPTL2,
ANKHD1, ANKRA2, ANKRD37, ANKRD53, AOC3, AP1G2, AP5B1, APLN, APOB, APOBEC3G, APOD, APOL1, APOL2, APOL3, APOL6, ARAP1, AREL1, ARG2, ARHGAP25, ARHGAP9, ARHGEF11, ARHGEF15, ARHGEF17, ARHGEF35, ARHGEF40,
ARHGEF6, ARHGEF7, ARL14EP, ARL4A, ARL6IP1, ARMC5, ARMCX2, ARMCX6, ARRB1, ARVCF, ASB9, ASDURF, ASF1A, ASNS, ASPHD2, ASS1, ATAD3B, ATAD5, ATF3, ATG13, ATG2A, ATMIN, ATP1B1, ATP2A2, ATP6V0A1,
ATP8A1, ATXN1L, ATXN3, ATXN7L3B, AUNIP, B3GALT4, B3GALT6, B3GNT7, B3GNT8, BACE2, BAG2, BAG5, BAZ1A, BAZ2A, BCCIP, BCL11B, BCL2L10, BCL2L11, BCL2L13, BCL6B, BCL9, BDKRB2, BGN, BIRC5, BLCAP,
BLMH, BLOC1S4, BLTP3A, BMERB1, BMF, BOD1, BORCS6, BPGM, BRD3, BRD8, BRPF3, BSDC1, BTG2, BTN3A1, BTN3A2, BTN3A3, C11orf68, C14orf119, C14orf132, C18orf54, C1orf198, C1orf216, C1orf54, C1QTNF6, C2CD4B,
C3orf62, C6orf132, C6orf47, C6orf62, C6orf89, C8orf48, CABLES2, CABYR, CACHD1, CACNB3, CALCRL, CALHM2, CANT1, CARD6, CARD8, CARS1, CASKIN2, CASP10, CASP12, CASP8, CBR3, CBX1, CBX2, CC2D1B, CCAR1,
CCDC120, CCDC134, CCDC144A, CCDC152, CCDC6, CCDC71, CCDC71L, CCDC80, CCDC9B, CCL2, CCNA1, CCNB2, CCND2, CCNJ, CCNJL, CCNO, CCNYL1, CCP110, CCRL2, CCZ1B, CD109, CD34, CD40, CD93, CDAN1,
CDC123, CDC42SE1, CDC5L, CDC6, CDCA7, CDK2AP1, CDK9, CDKN1C, CDPF1, CDR2L, CEACAM21, CEBPG, CEBPZ, CECR2, CELF1, CENPB, CENPO, CENPQ, CENPU, CEP120, CEP164, CEP44, CEP57, CERT1, CES2,
CFAP54, CFAP57, CFAP70, CFAP97, CFI, CFLAR, CGRRF1, CHAC1, CHAF1A, CHD4, CHD8, CHFR, CHKA, CHMP1A, CHMP6, CHPF2, CHRFAM7A, CHRNA5, CHRNE, CHST15, CHST2, CHSY3, CHUK, CIAPIN1, CIC,
CIPC, CKAP5, CLDN23, CLDN5, CLDN7, CLEC1A, CLEC1B, CLIC2, CLN8, CLPX, CLSPN, CMAS, CMTR2, CMYA5, CNGA1, CNKSR3, CNNM3, CNOT10, CNOT11, CNOT12, CNPPD1, CNRIP1, CNTNAP1, CNTNAP3, COA6,
COASY, COCH, COL12A1, COL1A2, COL25A1, COL9A2, COLEC12, COLGALT1, COMMD5, COQ10A, COQ8A, CORO6, CPSF4, CPSF6, CPT1C, CPT2, CPXM1, CPXM2, CRACD, CREB3L2, CREBZF, CRELD2, CREM, CRIPT, CRISPLD1,
CRK, CRKL, CRLS1, CROCC, CRTAC1, CRTC3, CRY1, CRYBG1, CSMD1, CSNK2A2, CSRNP2, CSTF2, CSTF2T, CTDP1, CTDSP1, CTDSP2, CTHRC1, CTNND1, CTNS, CTR9, CTSB, CTSC, CTSK, CTSS, CUEDC1,
CX3CL1, CXADR, CXCL12, CXCL6, CYB561D1, CYB5A, CYBA, CYBC1, CYP27A1, CYP2S1, CYREN, CYTH2, CYTL1, CYYR1, DAB2, DAB2IP, DACT3, DAGLA, DAND5, DAPK3, DBR1, DCAF12, DCAF12L2, DCAF15, DCUN1D2,
DDI2, DDX10, DDX11, DDX20, DDX28, DDX3Y, DDX41, DDX59, DENND11, DEPP1, DGCR8, DGKQ, DHFR2, DHX32, DHX9, DIABLO, DIPK2A, DIPK2B, DIS3, DNAJB11, DNAJB12, DNAJB9, DNAJC2, DNAJC22, DNAJC27,
DNAJC3, DNAJC9, DNHD1, DNMT1, DNMT3A, DOK2, DOK3, DOLK, DOLPP1, DONSON, DPYSL3, DRAXIN, DSCAM, DTL, DUSP18, DUSP4, DVL3, DYNC1I1, DYRK1B, DYSF, ECHDC3, EDEM1, EDNRB, EFNA1, EFNA3,
EFNB2, EGFL7, EGFLAM, EHD3, EHHADH, EID2, EIF1AY, EIF1B, EIF2AK3, EIF2B2, EIF2S2, EIF4G2, ELF2, ELMO1, ELMO3, ELOF1, EMCN, EMG1, EMILIN1, EMILIN2, EML1, EMP1, ENC1, ENTPD1, EOLA1,
EPDR1, EPHA4, EPHB2, EPHX1, EPOR, ERCC5, ERG, ERV3-1, ERVK3-1, ESRRA, ETV4, ETV5, EVI2B, EXOC3L1, EXOC6, EXOC7, EXOC8, EXOG, EXOSC6, EXOSC8, EXOSC9, EXTL3, F2RL2, F8A2, F8A3,
FABP4, FABP5, FAM110D, FAM120AOS, FAM120B, FAM124B, FAM171A2, FAM171B, FAM193B, FAM222A, FAM43A, FAM47E-STBD1, FAM78A, FAM89A, FANCE, FANCG, FASTKD2, FASTKD3, FASTKD5, FBLN7, FBXL19, FBXL5, FBXL8, FBXO22, FBXO27,
FBXO34, FBXO42, FBXO45, FBXW10B, FCHSD1, FECH, FEN1, FES, FGF11, FGF16, FGF5, FIGNL1, FIGNL2, FILIP1L, FIRRM, FKBP15, FKRP, FLII, FLRT2, FLT4, FOXG1, FOXL2, FOXO1, FOXO3B, FOXO4,
FOXRED2, FRAT1, FRAT2, FREM3, FRMD8, FUBP1, FUT1, FUT4, FYN, FZD2, FZD4, FZD7, GAA, GAB3, GABARAPL1, GABBR1, GAK, GALNT1, GAN, GAPVD1, GAREM2, GARRE1, GASK1B, GATAD2B, GBGT1,
GBP2, GCA, GCLC, GCLM, GCNT2, GDF11, GET4, GFRA1, GHITM, GIMAP2, GIMAP6, GIMAP7, GIMAP8, GINS4, GIT2, GK, GLB1L, GLI4, GLOD4, GLUL, GMIP, GMPPB, GNA14, GNG11, GOLGA8B,
GOLT1A, GPAT4, GPATCH11, GPATCH2L, GPBP1L1, GPC1, GPD2, GPNMB, GPR161, GPR162, GPR173, GPR37, GPT2, GPX3, GRAP, GRAPL, GRB2, GREB1, GRIK5, GRIN2D, GRPEL2, GSDME, GSPT2, GSR, GSTM1,
GSTT1, GTF2H1, GTF2H4, GTPBP2, GTPBP3, GULP1, GYG1, GYPC, H1-0, H1-10, H2BC4, HAP1, HAPLN1, HAPLN3, HAPSTR1, HASPIN, HAUS8, HCFC1, HCLS1, HDAC2, HDGFL3, HEATR3, HECA, HELQ, HELZ2,
HENMT1, HERC6, HERPUD1, HEY1, HGS, HHEX, HIC1, HID1, HIF1AN, HILPDA, HINFP, HIP1, HLA-A, HLA-B, HLA-DPA1, HLA-DRB1, HLA-F, HMGB3, HMGCL, HMGCR, HMGN4, HMGXB3, HNRNPH2, HNRNPR, HOMEZ,
HOXA10, HOXA11, HOXA5, HOXA6, HOXA7, HOXA9, HOXB5, HOXB6, HOXB7, HPS3, HPS6, HPSE, HSP90B1, HSPA12B, HSPA13, HSPA5, HTATIP2, HTD2, HTR1B, HTRA3, HYCC1, HYLS1, HYOU1, IBA57, IBTK,
IDH1, IDH2, IER3, IFFO1, IFRD1, IFT54, IFT70A, IGFBP2, IL1A, IL32, IL3RA, IL4I1, IL7, ILF2, ILRUN, INA, INAFM2, INKA1, INKA2, INO80C, INPP1, INPP5D, INTS14, INTS4, INTS6L,
IP6K1, IPO11, IRF2BP1, IRF2BP2, IRF6, IRGQ, ISG20, ISG20L2, ITGA6, ITGBL1, ITPKB, ITPRIP, ITPRIPL2, JAGN1, JAM3, JCAD, JMY, JRK, JRKL, JUP, KATNB1, KBTBD2, KCNG1, KCNK6, KCNMB1,
KCTD11, KCTD15, KCTD5, KCTD7, KDM3B, KDM4A, KDM5A, KDM5D, KDR, KEAP1, KHDC4, KHNYN, KIAA0040, KIAA0513, KIAA1217, KIAA1614, KIF14, KIF20B, KIF21B, KIFBP, KITLG, KLHDC2, KLHDC8B, KLHL21, KLHL24,
KLHL42, KLHL6, KMT2D, KPNA2, KRABD2, KRCC1, L3HYPDH, LACC1, LAMC2, LAMP3, LAP3, LAPTM4B, LBR, LDAF1, LDB2, LDLRAP1, LEFTY1, LEMD2, LEO1, LGALS9, LHX6, LIMD2, LIN9, LIPT1, LMBR1L,
LMNB1, LMO2, LPAR6, LPCAT1, LRCH4, LRP8, LRR1, LRRC14, LRRC66, LRRC70, LRRC8B, LRWD1, LSG1, LSM8, LUC7L3, LYN, LZTS2, M6PR, MACO1, MAD2L1, MADD, MAGEF1, MAGEH1, MALL, MAMDC2,
MAML1, MANF, MAP10, MAP2K7, MAP3K21, MAP4K4, MAPK13, MAPK14, MAPK8IP3, MAPKBP1, MARCHF8, MARCHF9, MARCKS, MARCKSL1, MARK3, MARK4, MASTL, MAVS, MBD4, MCL1, MCM3, MCM4, MCM7, MDC1, MDK,
MED19, MED22, MED25, MEDAG, MEF2C, MEPCE, METAP1, METAP2, MEX3A, MFGE8, MFSD6, MGP, MICALL2, MIEF2, MIIP, MITD1, MIURF, MLLT11, MMP1, MMP10, MMP11, MMP12, MMP17, MMP2, MOB2,
MOCOS, MOGAT1, MOGAT2, MON1A, MON1B, MOV10L1, MPHOSPH10, MRFAP1L1, MRI1, MRPL16, MRPL44, MRPL49, MSH6, MSL1, MSL3B, MSRB1, MST1R, MTERF1, MTFMT, MTHFD2, MTHFR, MTMR2, MTMR3, MTMR6, MTMR9,
MTSS2, MUL1, MX1, MYBL2, MYD88, MYEOV, MYLK, MYO15B, MYO1B, MYO5C, MYORG, MZF1, N4BP1, N4BP3, NAA60, NABP1, NACC2, NAGS, NARS1, NATD1, NAXD, NBPF11, NCAPH, NCK1, NCKAP5L,
NCOA5, NCOA6, NCOA7, NDE1, NDUFAF7, NDUFV3, NECAB3, NEDD1, NEK9, NEU3, NFATC4, NFRKB, NHSL3, NIBAN1, NID2, NIF3L1, NINL, NKTR, NLK, NLRC5, NMD3, NMNAT1, NOA1, NOD1, NOL4L,
NOL8, NOMO2, NOMO3, NOTCH1, NOTCH4, NOVA2, NPAT, NPIPA9, NPIPB2, NPM1, NPTX2, NPTXR, NQO2, NR4A2, NRARP, NRGN, NRK, NRP2, NSD1, NSDHL, NSUN5, NTPCR, NUDT11, NUDT18, NUDT19,
NUP107, NUP153, NUP160, NUP37, NUP50, NXN, NXPE3, NXPH3, NYNRIN, OAF, OAS2, ODF2L, OFD1, OGFRL1, OGT, OLFM2, OPN1LW, OR6M1, OSBP, OSBPL11, OSGIN1, OXSM, P2RX4, P2RX7, PACSIN3,
PALD1, PANX1, PANX2, PAQR7, PARP15, PARP9, PATZ1, PAX9, PAXIP1, PBX2, PCDH12, PCDH9, PCDHGA12, PCDHGB3, PCDHGB4, PCDHGB6, PCK2, PCNA, PCNX3, PCYT1A, PDCD10, PDCD7, PDCL, PDE12, PDE3B,
PDE4B, PDE6B, PDGFB, PDP2, PDPR, PEG10, PELI2, PELO, PEX5, PGBD1, PGBD2, PGF, PGM2L1, PGPEP1, PHACTR1, PHETA2, PHGDH, PHLDA3, PHLDB2, PHTF1, PI4K2A, PICK1, PIDD1, PIF1, PIGA,
PIK3C2B, PIK3CG, PIK3IP1, PIK3R4, PIM2, PINLYP, PIP5K1A, PIP5K1C, PITHD1, PITRM1, PKD1, PLA2G4C, PLCB2, PLCD1, PLCG1, PLD2, PLEKHA4, PLEKHF1, PLEKHG1, PLEKHM3, PLEKHO1, PLEKHO2, PLIN2, PLIN4, PLK3,
PLPP2, PLPP5, PLPP6, PLPP7, PLTP, PMAIP1, PMCH, PMPCB, PNMA1, PNMA2, PNPLA3, PNPLA8, POC5, POLD3, POLGARF, POLH, POLM, POLR2A, POLR2D, POMC, POPDC1, POU6F1, PPIL1, PPM1A, PPM1D,
PPM1K, PPP1R14A, PPP1R15B, PPP1R16B, PPP1R3D, PPP2CA, PPP2R2D, PRDM8, PREB, PRICKLE1, PRICKLE3, PRMT6, PRMT9, PROS1, PROSER1, PRPF38A, PRR14L, PRRC2A, PSAT1, PSEN1, PSKH1, PSMA5, PSMB8, PSMB9, PSMD14,
PSME4, PTCH1, PTER, PTGR1, PTGR3, PTGS1, PTK7, PTPN23, PTRH2, PWP2, PXMP2, PYCR2, QNG1, QPCT, RAB3D, RAB40C, RAB5IF, RABEP2, RABGGTB, RAD21, RALA, RAMP2, RAP2B, RAPGEF1, RAPGEF4,
RAPGEF5, RAPGEFL1, RASGEF1A, RASGRF2, RASGRP3, RASSF2, RASSF4, RBBP4, RBM12, RBM14-RBM4, RBM17, RBM22, RBM26, RBM33, RBM4B, RBM5, RCBTB2, RCC1L, RDH14, REEP4, RELL2, REM1, REPIN1, RETREG2, RETREG3,
REXO1, RGL3, RGS12, RGS14, RGS17, RHOBTB2, RHOD, RHOG, RHOJ, RHPN1, RIMKLB, RIMOC1, RIN3, RIPK1, RIPK2, RIPK3, RMP64, RNF103, RNF139, RNF145, RNF146, RNF168, RNF19B, RNF212, RNF24,
RNF31, RNF34, RNF4, RNF41, RNF7, ROBO1, RPH3AL, RPL9, RPP25L, RPRD2, RPS4Y1, RPUSD1, RRM2B, RRP1B, RSL24D1, RTKN, RTL10, RTL5, RTL6, RUBCN, RUNDC1, RXRA, S1PR1, SAC3D1, SAMD14,
SAMD8, SAP130, SAP30L, SARM1, SARS1, SATB1, SCAMP5, SCN5A, SCRN1, SDHAF1, SDR42E1, SEC14L2, SEC16A, SECISBP2, SEL1L, SELENBP1, SELENOK, SELENOS, SEMA3A, SEMA3G, SENP2, SEPHS2, SEPSECS, SERPINB1, SERPINC1,
SESN1, SETD1B, SETD2, SETX, SF3B3, SFXN1, SFXN5, SGCE, SGIP1, SH2D3C, SH3TC2, SHC2, SHCBP1, SHE, SHMT2, SHOC2, SHROOM4, SIAH1, SIK2, SIM1, SKI, SLC16A13, SLC16A14, SLC16A4, SLC16A5,
SLC17A7, SLC19A1, SLC1A4, SLC1A5, SLC22A17, SLC25A15, SLC25A21, SLC25A30, SLC25A32, SLC25A4, SLC25A51, SLC2A1, SLC2A11, SLC2A3, SLC30A1, SLC33A1, SLC35B1, SLC35C1, SLC35D1, SLC35E2B, SLC35G2, SLC36A1, SLC37A1, SLC38A1, SLC38A3,
SLC38A5, SLC39A14, SLC39A8, SLC40A1, SLC43A2, SLC44A2, SLC5A4, SLC61A1, SLC67A2, SLC6A6, SLC7A1, SLC7A7, SLC9A1, SLFN11, SLFN12, SLFN13, SLFN5, SLU7, SMAD1, SMAP2, SMARCD1, SMC3, SMIM10L1, SMIM12, SMIM20,
SMU1, SMYD4, SNAP47, SNAPC4, SNN, SNRK, SNX33, SOCS4, SORT1, SOX12, SOX13, SOX18, SOX4, SPATA22, SPATA2L, SPATA31H1, SPECC1, SPESP1, SPINT1, SPNS2, SPPL2A, SPRTN, SQSTM1, SRCAP, SRD5A3,
SREK1, SRRM5, SRSF11, SRSF4, SRSF6, SRXN1, SSH2, SSU72, ST3GAL2, STARD7, STAT5A, STC2, STEAP1B, STK11, STK17A, STK32B, STK35, STMN3, STRIP1, STX5, STXBP3, SULF2, SULT1C4, SUOX, SUPT7L,
SUSD5, SYNGAP1, SYNM, SYNRG, SYS1, SYVN1, TACC1, TACSTD2, TAF1, TAF6L, TAF7L, TAF8, TAL1, TANK, TAOK2, TAOK3, TAPT1, TARDBP, TARS1, TBC1D10B, TBC1D13, TBC1D16, TBC1D24, TBC1D3L, TBC1D7,
TBCC, TBXAS1, TCEANC2, TCF7L1, TCFL5, TCHH, TCIM, TDP2, TDRD9, TEDC1, TEFM, TELO2, TERF2, TES, TFEC, TFPI2, TFRC, THEMIS2, THOC5, THSD1, THUMPD1, TIAL1, TIGD2, TIGD6, TIMM17A,
TIMM29, TIPE1, TLCD2, TLK2, TLNRD1, TLR1, TLR3, TLR4, TM4SF1, TM4SF18, TMED7-TICAM2, TMEM115, TMEM116, TMEM127, TMEM140, TMEM154, TMEM161B, TMEM203, TMEM204, TMEM209, TMEM250, TMEM37, TMEM41A, TMEM60, TMEM86A,
TMF1, TNFAIP2, TNFRSF10A, TNFRSF11A, TNFRSF1A, TNFSF18, TNFSF4, TNPO2, TNRC6C, TOMM40, TOMM40L, TOP3A, TOR1A, TOR2A, TOR4A, TP53, TP53BP1, TP53INP2, TP53RK, TPBG, TPGS1, TPGS2, TPP2, TPRN, TRAF4,
TRAFD1, TRAPPC6B, TRIAP1, TRIM16, TRIM21, TRIM22, TRIM27, TRIM35, TRIM38, TRIM5, TRIM56, TRIM68, TRIM8, TRMT10C, TRO, TRPV2, TRPV4, TSC22D3, TSEN15, TSEN54, TSHZ3, TSKU, TSPAN11, TSPAN12, TSPAN15,
TSPAN18, TSPYL1, TSPYL5, TTC23, TTC38, TTC9C, TTI1, TTI2, TTLL7, TUBA4A, TUBE1, TUBGCP6, TVP23C-CDRT4, TXLNA, TXNDC11, TXNL4B, TXNRD2, UAP1L1, UBALD2, UBE2O, UBE2R2, UBE2Z, UBN1, UBTD1, UBXN7,
ULBP1, UNC119B, UNC13D, UNKL, UPF1, UPF2, UPF3B, UQCRFS1, USF1, USHBP1, USP19, USP21, USP22, USP47, USP48, USP7, USP8, USP9Y, UTP3, UTY, UVSSA, VAMP8, VANGL1, VASH1, VCP,
VEZT, VGLL4, VHL, VILL, VIRMA, VLDLR, VMP1, VPS33A, VPS37B, VPS39, VRK1, VSIG10, VWA1, VWF, WAC, WAPL, WARS1, WASF2, WBP11, WDR26, WDR55, WDR6, WDR73, WDR91, WFS1,
WNK1, WNT9A, WSB1, WSCD1, XBP1, XG, XPC, YAE1, YARS2, YEATS2, YPEL3, YTHDF1, YTHDF2, ZBED3, ZBED4, ZBED5, ZBTB26, ZBTB33, ZBTB34, ZBTB39, ZBTB40, ZBTB42, ZBTB7B, ZBTB9, ZC2HC1C,
ZC3H15, ZCCHC3, ZDHHC4, ZDHHC5, ZDHHC6, ZER1, ZFP1, ZFP3, ZFP37, ZFP62, ZFP69, ZFP90, ZFTA, ZFTRAF1, ZFY, ZFYVE1, ZFYVE16, ZFYVE26, ZFYVE27, ZGPAT, ZHX2, ZIC1, ZIC4, ZKSCAN2, ZKSCAN7,
ZKSCAN8, ZMYM2, ZMYND19, ZNF117, ZNF132, ZNF140, ZNF142, ZNF174, ZNF184, ZNF189, ZNF195, ZNF197, ZNF207, ZNF213, ZNF215, ZNF22, ZNF224, ZNF225, ZNF227, ZNF229, ZNF232, ZNF251, ZNF253, ZNF286A, ZNF3,
ZNF300, ZNF302, ZNF311, ZNF318, ZNF320, ZNF324, ZNF33B, ZNF345, ZNF346, ZNF354A, ZNF354B, ZNF383, ZNF415, ZNF417, ZNF419, ZNF426, ZNF436, ZNF483, ZNF486, ZNF502, ZNF516, ZNF518A, ZNF524, ZNF525, ZNF530,
ZNF549, ZNF559, ZNF561, ZNF563, ZNF564, ZNF577, ZNF585B, ZNF586, ZNF587, ZNF589, ZNF596, ZNF606, ZNF608, ZNF609, ZNF618, ZNF621, ZNF623, ZNF639, ZNF660, ZNF662, ZNF671, ZNF672, ZNF675, ZNF682, ZNF687,
ZNF69, ZNF700, ZNF704, ZNF711, ZNF717, ZNF738, ZNF740, ZNF747, ZNF761, ZNF776, ZNF780A, ZNF785, ZNF792, ZNF814, ZNF829, ZNF83, ZNF839, ZNF85, ZNF852, ZNF862, ZNF879, ZNFX1, ZNHIT3, ZRANB1, ZSCAN12,
ZSCAN18, ZSCAN20, ZSCAN26, ZSCAN29, ZSCAN9, ZSWIM8, ZSWIM9, ZW10, ZWINT, ZXDA, ZXDC
